BC-10-OR76_0.1uM
Homo sapiens, Harmonizome dataset NIBR DRUG-seq U2OS MoA Box Gene Expression Profiles

Dose=0.1uM, Methyl 3-(2-amino-5-nitro-3-phenylmethoxyphenyl)prop-2-ynoate (Novartis, 124096575)

Link: https://pubchem.ncbi.nlm.nih.gov/compound/124096575
Set type: drug perturbation
Association: gene-drug perturbation associations by differential expression of gene following drug perturbation
Measurement: gene expression by RNA-seq

Increased expression (8):
UQCR10 SPRR2D CRCT1 TMSB10 RPL35 NDUFV3 HHATL WDR13
